Organism: Homo sapiens
Source: CM4AI KOLF21J CRISPRi Gene Perturbation Atlas, Harmonizome

Up-regulated genes (246):
ABCB1 ACADS ADAM2 AICDA AKAP3 ALDH8A1 ALLC AMH ANKRD22 APOH ARHGAP15 ASS1 AVEN B9D2 BCO1 BIRC3 BRDT C11orf96 C17orf114 C22orf42 C2CD2L C2orf15 C8G CACNA2D4 CACNG2
CACYBP CALHM2 CAPN14 CARD6 CASK CASP10 CBLIF CCDC177 CCDC27 CCDC42 CD247 CD248 CD70 CFAP61 CHRNA9 CHRND CHTF8 CLEC3A CLEC4G CLRN1 COL17A1 CPA2 CRTAC1 CTXND1 CXCL16
CYP1A1 CYP26B1 CYP3A43 DBH DENND11 DENND1A DHCR7 DNA2 EBI3 EDN2 EFCAB9 EFCC1 EGR3 ELOA2 EMILIN2 EMP1 ENPP6 ENTPD3 EPHX4 ETV2 FAM209B FAM219B FBXL15 FGF20 FGF9
FHL5 FOXN4 FOXP3 FRK GATA3 GCSAM GDF9 GIP GIPC3 GJD2 GLT6D1 GMNC GOLGA8N GPR149 GPR153 GPR18 GPRC5A GTPBP1 H3C7 HCST HEATR9 HERC5 HLA-G HLF HNRNPUL1
HPGD HSPA1L HUS1B IFIT2 IFIT5 IL32 IL37 INSC IRF7 IRF8 ITIH2 ITPRID1 IZUMO4 KCNB1 KCNF1 KCNMB4 KCNT1 KIF12 KIRREL2 KRT83 KRTAP13-4 LGALS4 LIME1 LOC114841035 LOC122526780
LRRC32 LRRC36 LRRC63 LRRD1 LYL1 LYNX1 MAP1LC3B2 MC5R MCM2 MCM3 MEGF10-DT MESP1 MIA MINAR2 MISO1 MLIP MOAP1 MOG MPIG6B MRGPRX3 MS4A5 MTSS1 MYBPHL MYH2 MYLK4
MYO1A NCR3 NECTIN4 NOX3 NPIPA7 NPR3 NPSR1 NUTM2A NXPH3 OBSCN OR2AG2 OR52P1 OR6A2 PABPC1L2A PANX2 PAPOLB PCDHB13 PCDHGA11 PCDHGB1 PDCD1LG2 PIGZ PIWIL4 PLEKHG5 PLG POFUT2
PQBP1 PRICKLE1 PRICKLE4 PROZ PRPF38B PRSS51 PSD2 PSKH2 PSMB4 PSMG1 PSMG4 PTGER4 PTPRZ1 RAD21L1 RBP5 RBPJL RDH12 RETNLB RFX4 RHEX RPA4 SAA2 SAG SCAND1 SCRG1
SCUBE3 SERF1A SLC22A7 SLC25A45 SLC45A1 SLC47A2 SLC9A2 SLITRK1 SNTN SOAT1 SOX30 SPA17 SPATA31H1 SPI1 SPOUT1 SYT3 SYTL5 TAMALIN TAS1R1 TBC1D28 TBX15 TCF21 TERB1 TEX53 THSD1
THTPA TMEM225B TMEM229A TMEM238L TMEM86A TMPRSS11A TRADD TRANK1 TRPM3 TSPAN32 TTC24 TUBA4B VSIR VSTM2B WDR64 WFDC10A YIPF7 ZFP57 ZGLP1 ZNF843 ZNF99

Silenced gene: EIF1B
